Silenced gene: ZNF317
Species: Homo sapiens
Database: CM4AI KOLF21J CRISPRi Gene Perturbation Atlas, Harmonizome

Up-regulated genes (281):
AAR2, ABCC11, ABLIM3, ACTG2, ACTRT3, AFAP1L2, AGBL4, AJM1, ALDH1A1, ALOX15B, AMDHD1, AMOTL2, ANGPTL8, ANKK1, ANPEP, APOB, APOL6, ARHGEF38, ARID1B, ARMC12, ART4, ASCL3, ATIC, ATP5IF1, BARX1,
BCL2L15, BDKRB2, BHLHA9, BTNL3, C11orf91, C17orf100, C1orf87, C2CD4B, C2orf78, C6orf58, CABCOCO1, CBLIF, CCDC154, CCDC184, CCL25, CD226, CD300LG, CD33, CD55, CD6, CD68, CD99L2, CDKL4, CDSN, CELA1,
CENPK, CETN2, CFAP61, CFHR3, CGB7, CHRDL2, CIMIP2C, CLDN14, CLEC20A, CLEC2A, CLIC3, CLRN1, CNIH4, COA7, COLEC10, CYP1A1, CYP3A43, CYSLTR1, DCAF4L1, DCDC2C, DDX43, DDX53, DLX2, DNAJB7, DYNLT4,
ECE1, ELMOD1, EML3, ERAS, ERBB4, ERGIC1, ETV3, ETV3L, FAM153A, FAM43B, FBLN5, FBXO47, FGD3, FIGN, FNTA, GAL3ST2, GALNTL5, GARIN6, GIP, GJA9, GJD4, GLT8D2, GMNC, GNB1L, GNG8,
GOLGA6A, GOLGA8H, GRM6, GSTM5, GTF2A1L, HAO2, HBZ, HERC5, HES7, HLA-DRB1, HLX, HSPB6, IDO2, IFI6, IGFL2, IL17D, IL17REL, IL5, IZUMO3, KASH5, KCNA1, KCNA2, KCNE1, KCNJ8, KDM4A,
KIF19, KIF26B, KLK1, LCN10, LCN2, LDHC, LOC124906010, LOC124906892, LOC128125816, LOXL4, LRRC39, MAEL, MAGIX, MAMDC4, MAP1LC3C, MCTP2, MGP, MMS19, MOCS2, MRAP, MRPL19, MRPL42, MS4A7, MUC13, MUC5B,
MYLK4, MYO1A, MYO1G, MYO6, NAP1L4, NHLRC1, NKD1, NKPD1, NKX3-1, NNAT, NPIPB9, NRXN2, NTSR1, NUP37, NUTM2D, NWD2, OCM, ODF4, OTOS, P2RX2, P2RY2, PABPC1L2B, PAX6, PAX9, PCDHA3,
PCDHGB2, PCSK5, PDC, PDCD1, PDZRN4, PFAS, PGC, PGF, PITX3, PKLR, PLIN1, PLN, POGLUT1, POLE, POTEG, PPDPFL, PPIG, PPP2CB, PRKCSH, PRPF38B, PSD2, PSIP1, PTCHD3, PTGIR, PTTG2,
RASSF4, RGPD5, RIC8A, RNASE6, RNF224, RSPH10B, SAXO5, SCGB3A1, SCML4, SDK1, SELL, SEMA3G, SERPINA10, SERPINA11, SERPINB12, SETD9, SFTPB, SLAIN2, SLC10A6, SLC17A1, SLC17A3, SLC35D1, SLC36A3, SLC38A3, SLC7A4,
SLITRK1, SMC1B, SMCO4, SMIM12, SMIM14, SMIM31, SMS, SOX12, SPAAR, SPEM2, SPINK4, SPOCK2, SPRY4, SPRYD4, SRF, SRPX2, SRRM2, ST6GALNAC2, STMND1, SYNE3, SYNPO, TAF1B, TAS2R43, TBC1D10C, TBC1D21,
TBR1, TEKT2, TEKT5, TEX12, TH, TMEM253, TMPRSS6, TNIP3, TNNI3K, TPH1, TPPP, TRAF3IP3, TREML1, TRIM25, TRIM33, TRPC5OS, TSPYL5, TYR, UBE2I, UCN, UCP3, USP9X, UTS2R, WDR4, WDR87,
ZCCHC12, ZDHHC14, ZFP37, ZKSCAN7, ZNF160, ZNF595
